Organism: Homo sapiens
Source: Harmonizome dataset LINCS L1000 CMAP Signatures of Differentially Expressed Genes for Small Molecules
Set type: small molecule perturbation
Association: gene-small molecule associations by differential expression of gene following small molecule perturbation
Measurement: gene expression by L1000 assay

Increased expression (109):
CSRP1, ID1, ADA2, PTPRO, HEBP2, SLC11A2, PPP1R3C, DNAJB1, MAFB, MMP9, CPM, HSPA6, TUFT1, HSPA1A, NSFL1C, GFOD1, NUP58, HSPA13, ATP1B1, STAM, HSPB8, ADIRF, WIF1, CDC50B, FOXG1,
PSMF1, SLC38A2, ADM, CLIC4, TENT5C, TRD, TRDV3, HSPA2, CDKN1A, DNAJB9, HMGCS1, HSPA8, RGCC, CD55, CLU, SEL1L3, PMAIP1, NPTX2, LGALS8, HECA, IFRD1, SST, GLRX, ESR1, HMOX1,
BAMBI, RYBP, COBL, IRF8, CXCL8, TYROBP, CDK17, SUCO, GUSBP3, HERPUD1, CHI3L1, CKS2, DUSP1, AKAP13, FOS, ELANE, SELENBP1, MLLT11, DUSP2, ELOVL4, ENOPH1, GLUL, FCGR2B, PERP, TRA2A,
IL1R1, IDI1, HSPH1, MARCHF6, DSG3, CDS1, H2BC8, RAPGEF2, S100A8, DDIT3, IRAG2, BAG3, CITED2, MAP7, S100P, SPINT1, KLHL21, DDIT4, TMSB15A, TSC22D3, TXNIP, SAT1, CHORDC1, PELI1, PHACTR2,
CAMK2N1, CD163, GUSBP11, ATP2B1, PSAP, INSIG1, 1060P11.3, TRIB3, ARID4B

Decreased expression (76):
ACP6, ACSL5, ACTA2, AK4, ALCAM, ALDH1A3, AMZ2, ANKRD10, ANXA6, BAX, BBS1, BHLHE40, BST2, CASP7, CBR3, CCDC92, CCND1, CCNF, CDH2, CHMP6, COA3, COASY, COL5A1, CTBP1, DDB2,
DNPH1, EFEMP1, EIF5A, FKBP10, FZD2, FZD7, GAS1, GOLGA8A, GOLGA8B, GSDME, GSTM3, HOXC10, HOXC6, IGFBP4, JADE2, LOXL1, LRRN3, LUM, MAGEA3, MMP12, MTA1, NR2F1, OXLD1, OXTR, PAX8,
PBX3, PCYOX1L, PIP4K2B, PLAC8, PLAT, PLK1, PNMA2, POLD4, POLG2, POSTN, PRKCA, PRR7, PTGES, RHOBTB3, S100A2, SMAD3, STXBP1, SULF1, TAF10, TGM2, THBS1, TNS1, TNS3, TYRP1, UBE3C,
ZNF580

Gene list: BRD-A20697603_T8902_HA1E_6.0_h_10.0_um
